BD-70-EK54_0.01uM
Homo sapiens, Harmonizome dataset NIBR DRUG-seq U2OS MoA Box Gene Expression Profiles

Dose=0.01uM (Novartis)

Set type: drug perturbation
Association: gene-drug perturbation associations by differential expression of gene following drug perturbation
Measurement: gene expression by RNA-seq

Increased expression (1):
PPDPF

Decreased expression (1):
- SND1 (staphylococcal nuclease and tudor domain containing 1)
